Organism: Homo sapiens
Source: Enrichr library LINCS L1000 Chem Pert
Set type: genes differentially expressed after treatment with a drug or compound
Resource: https://clue.io/

Up-regulated or higher (146):
- ANKRA2 (ankyrin repeat family A member 2)
- SH3BP5 (SH3 domain binding protein 5)
- MAP4K5 (mitogen-activated protein kinase kinase kinase kinase 5)
- CACNG5 (calcium voltage-gated channel auxiliary subunit gamma 5)
- H2BC8 (H2B clustered histone 8)
- BTG4 (BTG anti-proliferation factor 4)
- CORT (cortistatin)
- GYPA (glycophorin A (MNS blood group))
- SLC5A6 (solute carrier family 5 member 6)
- RERE (arginine-glutamic acid dipeptide repeats)
- FBP2 (fructose-bisphosphatase 2)
- GTSE1 (G2 and S-phase expressed 1)
- DCAF10 (DDB1 and CUL4 associated factor 10)
- RFPL2 (ret finger protein like 2)
- RRP8 (ribosomal RNA processing 8)
- DDR2 (discoidin domain receptor tyrosine kinase 2)
- LST1 (leukocyte specific transcript 1)
- CROCC (ciliary rootlet coiled-coil, rootletin)
- CYP2W1 (cytochrome P450 family 2 subfamily W member 1)
- COL1A1 (collagen type I alpha 1 chain)
- PTK2B (protein tyrosine kinase 2 beta)
- NPR1 (natriuretic peptide receptor 1)
- CYP51A1 (cytochrome P450 family 51 subfamily A member 1)
- GAPDH (glyceraldehyde-3-phosphate dehydrogenase)
- ABCF2 (ATP binding cassette subfamily F member 2)
- DYNC2LI1 (dynein cytoplasmic 2 light intermediate chain 1)
- COPZ1 (coat protein complex I subunit zeta 1)
- SLC14A2 (solute carrier family 14 member 2)
- AOX1 (aldehyde oxidase 1)
- FAM50A (family with sequence similarity 50 member A)
- DPM2 (dolichyl-phosphate mannosyltransferase subunit 2, regulatory)
- ANXA11 (annexin A11)
- CPA4 (carboxypeptidase A4)
- HOMER2 (homer scaffold protein 2)
- SMNDC1 (survival motor neuron domain containing 1)
- CAPZB (capping actin protein of muscle Z-line subunit beta)
- BHMT2 (betaine--homocysteine S-methyltransferase 2)
- GYS1 (glycogen synthase 1)
- KCNK15 (potassium two pore domain channel subfamily K member 15)
- ECD (ecdysoneless cell cycle regulator)
- C11orf71 (chromosome 11 open reading frame 71)
- TNFRSF11B (TNF receptor superfamily member 11b)
- CBLL1 (Cbl proto-oncogene like 1)
- SLC27A3 (solute carrier family 27 member 3)
- CREB1 (cAMP responsive element binding protein 1)
- CEP85 (centrosomal protein 85)
- NUDT9 (nudix hydrolase 9)
- COL19A1 (collagen type XIX alpha 1 chain)
- CEP135 (centrosomal protein 135)
- CPED1 (cadherin like and PC-esterase domain containing 1)
- IL6ST (interleukin 6 cytokine family signal transducer)
- COL4A6 (collagen type IV alpha 6 chain)
- PNOC (prepronociceptin)
- H3C11 (H3 clustered histone 11)
- MAP2K5 (mitogen-activated protein kinase kinase 5)
- IQGAP1 (IQ motif containing GTPase activating protein 1)
- TRPM3 (transient receptor potential cation channel subfamily M member 3)
- TRAP1 (TNF receptor associated protein 1)
- EIF5B (eukaryotic translation initiation factor 5B)
- CACNG4 (calcium voltage-gated channel auxiliary subunit gamma 4)
- FGF5 (fibroblast growth factor 5)
- SYNGR3 (synaptogyrin 3)
- ARIH1 (ariadne RBR E3 ubiquitin protein ligase 1)
- HLA-DOA (major histocompatibility complex, class II, DO alpha)
- DDR1 (discoidin domain receptor tyrosine kinase 1)
- CD209 (CD209 molecule)
- FOXO4 (forkhead box O4)
- CTRB2 (chymotrypsinogen B2)
- HADHA (hydroxyacyl-CoA dehydrogenase trifunctional multienzyme complex subunit alpha)
- IKBKB (inhibitor of nuclear factor kappa B kinase subunit beta)
- HSD17B11 (hydroxysteroid 17-beta dehydrogenase 11)
- THAP11 (THAP domain containing 11)
- DARS1 (aspartyl-tRNA synthetase 1)
- POP4 (POP4 ribonuclease P/MRP subunit)
- USP1 (ubiquitin specific peptidase 1)
- PPARG (peroxisome proliferator activated receptor gamma)
- ZNF395 (zinc finger protein 395)
- MTCL1 (microtubule crosslinking factor 1)
- PKP3 (plakophilin 3)
- CHRNA3 (cholinergic receptor nicotinic alpha 3 subunit)
- HRC (histidine rich calcium binding protein)
- HGD (homogentisate 1,2-dioxygenase)
- C1QB (complement C1q B chain)
- ADAM17 (ADAM metallopeptidase domain 17)
- ETF1 (eukaryotic translation termination factor 1)
- ERG (ETS transcription factor ERG)
- CORO1A (coronin 1A)
- ERLIN1 (ER lipid raft associated 1)
- STK10 (serine/threonine kinase 10)
- ADM (adrenomedullin)
- MAIP1 (matrix AAA peptidase interacting protein 1)
- RNMT (RNA guanine-7 methyltransferase)
- CHRNG (cholinergic receptor nicotinic gamma subunit)
- EPOR (erythropoietin receptor)
- AAGAB (alpha and gamma adaptin binding protein)
- RBM48 (RNA binding motif protein 48)
- ATRAID (all-trans retinoic acid induced differentiation factor)
- SPDL1 (spindle apparatus coiled-coil protein 1)
- CEP131 (centrosomal protein 131)
- ADH5 (alcohol dehydrogenase 5 (class III), chi polypeptide)
- BMP10 (bone morphogenetic protein 10)
- CYP3A43 (cytochrome P450 family 3 subfamily A member 43)
- ZFAND5 (zinc finger AN1-type containing 5)
- JPT2 (Jupiter microtubule associated homolog 2)
- MNAT1 (MNAT1 component of CDK activating kinase)
- MRPL12 (mitochondrial ribosomal protein L12)
- CLDN15 (claudin 15)
- EZH2 (enhancer of zeste 2 polycomb repressive complex 2 subunit)
- GRWD1 (glutamate rich WD repeat containing 1)
- ASRGL1 (asparaginase and isoaspartyl peptidase 1)
- RBM15B (RNA binding motif protein 15B)
- CDHR1 (cadherin related family member 1)
- CCR9 (C-C motif chemokine receptor 9)
- CHD5 (chromodomain helicase DNA binding protein 5)
- MPC2 (mitochondrial pyruvate carrier 2)
- TNPO2 (transportin 2)
- CLDN18 (claudin 18)
- DKK3 (dickkopf Wnt signaling pathway inhibitor 3)
- CD40 (CD40 molecule)
- SMC1A (structural maintenance of chromosomes 1A)
- SNCA (synuclein alpha)
- UBE2C (ubiquitin conjugating enzyme E2 C)
- NPY (neuropeptide Y)
- FOXRED2 (FAD dependent oxidoreductase domain containing 2)
- LSM14A (LSM14A mRNA processing body assembly factor)
- C6orf62 (chromosome 6 open reading frame 62)
- AP2S1 (adaptor related protein complex 2 subunit sigma 1)
- CPN2 (carboxypeptidase N subunit 2)
- ABI2 (abl interactor 2)
- AGK (acylglycerol kinase)
- APBA1 (amyloid beta precursor protein binding family A member 1)
- ANP32E (acidic nuclear phosphoprotein 32 family member E)
- UBQLN2 (ubiquilin 2)
- C1orf35 (chromosome 1 open reading frame 35)
- AKR1C3 (aldo-keto reductase family 1 member C3)
- PMAIP1 (phorbol-12-myristate-13-acetate-induced protein 1)
- DTL (denticleless E3 ubiquitin protein ligase adapter)
- ADCY1 (adenylate cyclase 1)
- GAA (alpha glucosidase)
- RPAIN (RPA interacting protein)
- XPNPEP3 (X-prolyl aminopeptidase 3)
- HDGFL3 (HDGF like 3)
- ACTG1 (actin gamma 1)
- CDADC1 (cytidine and dCMP deaminase domain containing 1)
- TSC22D3 (TSC22 domain family member 3)
- MVB12B (multivesicular body subunit 12B)

Down-regulated or lower (134):
ABCE1, ACKR4, ADAMTS12, ADGRB1, ADI1, AGER, AICDA, AKT1, ALAD, ALDH1A3, ALOX12, ALOX12B, AMD1, ANKRD13C-DT, APOA1, APRT, ARAP3, ARHGAP33, ARHGAP35, ARL1, ARNT, ASB8, ASTN1, ATP2B3, ATP6V1D,
ATP9A, B9D2, BAHD1, BCL6, BCLAF1, BDH1, BLCAP, BNIP3L, BRD3, BTF3, C1orf21, C7, CA4, CALCRL, CAPRIN2, CASP7, CCL22, CCND3, CD164, CDC42BPA, CDK16, CDKN2D, CENPN, CES3, CIAO3,
CLDN11, CNOT4, COCH, COL1A1, COL6A1, COPB2, COX5B, COX7A2, COX7B, CRHR2, CSGALNACT2, CYP11A1, CYP2D6, DCAKD, DCUN1D4, DDX19A, DIO2, DLG1, DLGAP1, DUSP3, EED, EID1, ELAVL1, EPHA3, EPX,
ERBIN, EYA2, FN1, FOLH1, GABRG2, GFPT1, GLP1R, GNAS, GORASP2, GPX7, GRK3, GUCY1A2, GYG2, H2AC6, HBB, HDAC6, HFE, HNRNPA3, HNRNPL, HOXB8, HSPA9, HSPG2, HTR3A, IKBKE, IL16,
IPO7, ITGB3, JUN, KCNA2, KIF18B, LILRB3, LSR, NR2F6, NTRK2, NUCB1, OGDH, OXCT1, PAFAH1B3, PHC1, PIP4K2B, PMPCA, PNLIPRP2, PPP1R13B, RAB27A, RAB31, RETREG2, RPL39L, ST3GAL6, ST8SIA3, STAMBP,
STAT5B, TCF12, TG, TGFBR2, TJP1, VPS26C, ZNF821, ZNF83, ZNF862

Set: CPC015 NPC 24H-vinblastine sulfate-10.0
